# FGFBP3

Organism: Homo sapiens
Source: Harmonizome dataset CM4AI KOLF21J CRISPRi Gene Perturbation Atlas
Set type: gene perturbation
Association: gene-gene perturbation associations by differential expression of gene A following perturbation of gene B
Measurement: gene expression by RNA-seq

fibroblast growth factor binding protein 3 (NCBI Entrez Gene Database, 143282)

Increased expression (289):
CCR6, CD22, NHLRC4, DBH, NPC1L1, ASCL3, NLRP6, TLR8, OXER1, GPR179, SHISA3, NHLRC1, DMBX1, SLC39A12, CRYAA, MYL7, PRR22, HIC1, SLC22A25, CXCL14, DDX53, ZIC4, FAM81B, AWAT1, REC114,
AQP1, FGF16, SEMA3B, KCNT1, CHRM1, OR2L2, SLC7A4, PIWIL1, EXOC3L1, PRRX1, C1QL2, CYP26A1, ANXA1, ADAM20, PADI6, SLX1A, SLCO1C1, TMPRSS15, TMEM156, AGBL4, PARP15, BIN2, TBC1D26, ROBO4, LRRC55,
OR2J2, PAX9, PAX6, NKAPL, SIGLEC1, NFAM1, TNFRSF13B, SSTR5, MYO7A, GJB4, NR1H4, ALOX15, SLC46A2, AKAP14, SPAM1, AKR7L, PPBP, UGT1A8, DPEP2, RP1L1, SLC5A7, CST11, SIX6, PRB3, DPPA3,
OC90, GMNC, ADAT3, STAR, LGR5, RFX6, CRYGN, CLDN5, OR2A1, RGPD3, SLC22A10, SLC22A11, ARHGDIB, TRPV5, RGL4, ISM2, ADAMTSL2, PTGER4, ELAVL4, DNAI2, ITK, KCNF1, IL9R, CEL, SLC17A8,
TG, AMN, SMIM17, MORN5, NTN5, TERB1, ELOA2, UTS2B, STMN4, KASH5, TBXA2R, C2CD4B, LMOD3, CCL19, JAML, CATIP, FBXL22, ASTL, CFAP97D1, DEFB131B, PLCD4, LMX1B, MAP1A, EOMES, NPY2R,
TTC29, DRC1, SYT5, STRC, SPMIP7, ETV3L, TM4SF19, KCNA1, CSF1R, H3-7, CIMAP1D, CIMIP3, LY6G6D, TMDD1, POU4F3, LRRC8C-DT, SPATA31H1, NOG, SPINK9, IHH, FNDC1, GNA15, KCNK9, ARHGAP20, CSF2RB,
DOK7, NIM1K, ERICH3, PROZ, SPATA22, VAX2, DUSP28, IL12A, SBSN, TMEM150B, PLA2G4E, ZP1, VCX3B, STAB1, ARL14EPL, MBOAT4, PROC, SMPX, CYSLTR1, DUOX2, MCHR1, IL21R, ERVW-1, H3-5, WFDC6,
SPO11, MINAR2, MCHR2, CRYBB3, MGAT4A, AMIGO1, CST4, RAD51AP2, TMPRSS6, DNAAF1, UBQLNL, DQX1, GRK1, SERINC4, SNX30, TM9SF2, PIRT, FES, BEND4, ZNF519, NOP58, PARVA, RXYLT1, DYM, BTG2,
ACBD7, PIM1, ARHGEF6, SUGP1, AXL, STK38L, STOML2, STK16, RPS6KA6, ZNF549, TSLP, KCNE1, GRM8, LARGE1, RAD18, CYLD, NSUN5, WDR5B, ELP4, STRIP2, H3C12, DNAAF8, SMAD5, DAPL1, LACTB2,
NDUFA6, GTF2IRD2, LRP8, VSIG1, DHFR2, CSPG4, CRTC2, GRIN3A, FAM86B2, LINC02798, SLC8A3, FGF22, SLC16A11, H2BC12, CPED1, PITX3, TRPV4, GRIN2A, LIN54, NXT2, TIMM29, EXOSC10, MMP2, TNN, MRPL51,
EXOC2, CKAP5, DCAF8, ARSG, SHPRH, P3H3, N4BP2L1, PHF12, N4BP3, PSMD13, MARCHF5, RIPK2, CDC23, LDLRAD4, NAA60, ENOX2, EPB41L4A, TJP3, ANAPC7, COLEC10, ANKRD42, TM7SF2, MTG1, CHMP3, C1GALT1,
TASP1, SLC25A40, ZNF622, ATP11C, MRPL58, RBP7, CLPTM1, AP5Z1, RPL13A, TCFL5, MYOCD, USPL1, ERG, ESPN

Decreased expression (129):
- FLT4 (fms related receptor tyrosine kinase 4)
- NPIPB7 (nuclear pore complex interacting protein family member B7)
- DDTL (D-dopachrome tautomerase like)
- FOXI2 (forkhead box I2)
- TDRD10 (tudor domain containing 10)
- TIFA (TRAF interacting protein with forkhead associated domain)
- GAPDHS (glyceraldehyde-3-phosphate dehydrogenase, spermatogenic)
- KIF1C-AS1 (KIF1C antisense RNA 1)
- FAM167A (family with sequence similarity 167 member A)
- VWA5B1 (von Willebrand factor A domain containing 5B1)
- TRIM73 (tripartite motif containing 73)
- FOXJ1 (forkhead box J1)
- HIPK4 (homeodomain interacting protein kinase 4)
- CASS4 (Cas scaffold protein family member 4)
- BMP2 (bone morphogenetic protein 2)
- PRDM1 (PR/SET domain 1)
- CD177 (CD177 molecule)
- CFAP58 (cilia and flagella associated protein 58)
- PDZRN4 (PDZ domain containing ring finger 4)
- GIPR (gastric inhibitory polypeptide receptor)
- GPC3 (glypican 3)
- TBKBP1 (TBK1 binding protein 1)
- ARHGAP40 (Rho GTPase activating protein 40)
- CCNA1 (cyclin A1)
- PEAK3 (PEAK family member 3)
- SPMIP3 (sperm microtubule inner protein 3)
- ADRA2B (adrenoceptor alpha 2B)
- DUSP13B (dual specificity phosphatase 13B)
- EBF3 (EBF transcription factor 3)
- MYH7B (myosin heavy chain 7B)
- MOG (myelin oligodendrocyte glycoprotein)
- CFAP141 (cilia and flagella associated protein 141)
- LOC122539214 (Zinc finger protein LOC122539214)
- ITGB3 (integrin subunit beta 3)
- MATCAP2 (microtubule associated tyrosine carboxypeptidase 2)
- SPHKAP (SPHK1 interactor, AKAP domain containing)
- COL4A3 (collagen type IV alpha 3 chain)
- TMEFF2 (transmembrane protein with EGF like and two follistatin like domains 2)
- EOLA2 (endothelium and lymphocyte associated ASCH domain 2)
- CUL3 (cullin 3)
- ACTN2 (actinin alpha 2)
- PDGFRB (platelet derived growth factor receptor beta)
- PHF6 (PHD finger protein 6)
- ZNF22 (zinc finger protein 22)
- ZNF316 (zinc finger protein 316)
- DEF6 (DEF6 guanine nucleotide exchange factor)
- UTP6 (UTP6 small subunit processome component)
- TMCC2 (transmembrane and coiled-coil domain family 2)
- NPM3 (nucleophosmin/nucleoplasmin 3)
- FANCL (FA complementation group L)
- KREMEN2 (kringle containing transmembrane protein 2)
- HRAS (HRas proto-oncogene, GTPase)
- NUP160 (nucleoporin 160)
- TPM4 (tropomyosin 4)
- CKAP2 (cytoskeleton associated protein 2)
- GULP1 (GULP PTB domain containing engulfment adaptor 1)
- ALDH1L1 (aldehyde dehydrogenase 1 family member L1)
- DNAI1 (dynein axonemal intermediate chain 1)
- DGKG (diacylglycerol kinase gamma)
- MTNR1A (melatonin receptor 1A)
- ADORA1 (adenosine A1 receptor)
- CYGB (cytoglobin)
- ZNF563 (zinc finger protein 563)
- GAN (gigaxonin)
- GALT (galactose-1-phosphate uridylyltransferase)
- HHIP (hedgehog interacting protein)
- HECTD4 (HECT domain E3 ubiquitin protein ligase 4)
- PPARD (peroxisome proliferator activated receptor delta)
- ARGFX (arginine-fifty homeobox)
- MFSD2A (MFSD2 lysolipid transporter A, lysophospholipid)
- CADM3 (cell adhesion molecule 3)
- C1QL1 (complement C1q like 1)
- FGFBP3 (fibroblast growth factor binding protein 3)
- SULT1A2 (sulfotransferase family 1A member 2)
- ARIH1 (ariadne RBR E3 ubiquitin protein ligase 1)
- PFKFB1 (6-phosphofructo-2-kinase/fructose-2,6-biphosphatase 1)
- ATAD3C (ATPase family AAA domain containing 3C)
- RIPK4 (receptor interacting serine/threonine kinase 4)
- VPS13C (vacuolar protein sorting 13 homolog C)
- SLC22A15 (solute carrier family 22 member 15)
- SUN1 (Sad1 and UNC84 domain containing 1)
- SYCE1L (synaptonemal complex central element protein 1 like)
- NPC2 (NPC intracellular cholesterol transporter 2)
- KIF27 (kinesin family member 27)
- TTL (tubulin tyrosine ligase)
- PUS1 (pseudouridine synthase 1)
- NT5C3B (5'-nucleotidase, cytosolic IIIB)
- C2orf68 (chromosome 2 open reading frame 68)
- TMA7 (translation machinery associated 7 homolog)
- ZSCAN23 (zinc finger and SCAN domain containing 23)
- VPS45 (vacuolar protein sorting 45 homolog)
- DNAH14 (dynein axonemal heavy chain 14)
- IPO13 (importin 13)
- B3GALT6 (beta-1,3-galactosyltransferase 6)
- CEP57L1 (centrosomal protein 57 like 1)
- GPT2 (glutamic--pyruvic transaminase 2)
- PARD6B (par-6 family cell polarity regulator beta)
- NDFIP2 (Nedd4 family interacting protein 2)
- CFAP69 (cilia and flagella associated protein 69)
- LSM5 (LSM5 homolog, U6 small nuclear RNA and mRNA degradation associated)
- KCTD9 (potassium channel tetramerization domain containing 9)
- ZNF23 (zinc finger protein 23)
- GHITM (growth hormone inducible transmembrane protein)
- KIF25 (kinesin family member 25)
- ALKBH5 (alkB homolog 5, RNA demethylase)
- ZBTB35 (zinc finger and BTB domain containing 35)
- GRIN2D (glutamate ionotropic receptor NMDA type subunit 2D)
- CENPF (centromere protein F)
- RGS16 (regulator of G protein signaling 16)
- B9D1 (B9 domain containing 1)
- SEMA4F (ssemaphorin 4F)
- CD37 (CD37 molecule)
- ZSCAN29 (zinc finger and SCAN domain containing 29)
- SAAL1 (serum amyloid A like 1)
- ZC3H8 (zinc finger CCCH-type containing 8)
- TRIM56 (tripartite motif containing 56)
- FKBP1B (FKBP prolyl isomerase 1B)
- UQCC4 (ubiquinol-cytochrome c reductase complex assembly factor 4)
- SLC38A7 (solute carrier family 38 member 7)
- GDAP1 (ganglioside induced differentiation associated protein 1)
- HMGCR (3-hydroxy-3-methylglutaryl-CoA reductase)
- PQBP1 (polyglutamine binding protein 1)
- SPSB2 (splA/ryanodine receptor domain and SOCS box containing 2)
- CHURC1 (churchill domain containing 1)
- H2BC10 (H2B clustered histone 10)
- WASHC1 (WASH complex subunit 1)
- PLA2G15 (phospholipase A2 group XV)
- MANEA (mannosidase endo-alpha)
- OGA (O-GlcNAcase)
